Organism: Homo sapiens
Source: Enrichr library HDSigDB Human 2021
Set type: gene signatures collected for Huntington's disease research
Resource: https://www.hdinhd.org/

Genes (10):
- UCMA (upper zone of growth plate and cartilage matrix associated)
- SHMT2 (serine hydroxymethyltransferase 2)
- RGS13 (regulator of G protein signaling 13)
- SCN9A (sodium voltage-gated channel alpha subunit 9)
- PRNP (prion protein (Kanno blood group))
- SEMA3A (semaphorin 3A)
- RXRG (retinoid X receptor gamma)
- BBX (BBX high mobility group box domain containing)
- CDHR1 (cadherin related family member 1)
- NTS (neurotensin)

Gene list: Up-regulated Genes In Hippocampus Of N171-82Q Mice GSE107613
Study: GSE107613
